LJP007 A375 24H-INK-128-0.37
Homo sapiens, Enrichr library LINCS L1000 Chem Pert

Set type: genes differentially expressed after treatment with a drug or compound
Resource: https://clue.io/

Up-regulated or higher (113):
- AGTPBP1 (ATP/GTP binding carboxypeptidase 1)
- AHNAK2 (AHNAK nucleoprotein 2)
- AREG (amphiregulin)
- ASAP2 (ArfGAP with SH3 domain, ankyrin repeat and PH domain 2)
- BEX1 (brain expressed X-linked 1)
- BEX3 (brain expressed X-linked 3)
- BEX4 (brain expressed X-linked 4)
- BHLHE41 (basic helix-loop-helix family member e41)
- CAMK2N1 (calcium/calmodulin dependent protein kinase II inhibitor 1)
- CAPN3 (calpain 3)
- CD24 (CD24 molecule)
- CD44 (CD44 molecule (IN blood group))
- CD55 (CD55 molecule (Cromer blood group))
- CDK19 (cyclin dependent kinase 19)
- CEACAM6 (CEA cell adhesion molecule 6)
- CELF2 (CUGBP Elav-like family member 2)
- COLEC12 (collectin subfamily member 12)
- CRELD2 (CRELD disulfide isomerase 2)
- CRISP3 (cysteine rich secretory protein 3)
- DEPTOR (DEP domain containing MTOR interacting protein)
- DHRS2 (dehydrogenase/reductase 2)
- DKK1 (dickkopf Wnt signaling pathway inhibitor 1)
- DPYSL3 (dihydropyrimidinase like 3)
- DTNA (dystrobrevin alpha)
- DUSP6 (dual specificity phosphatase 6)
- EGFR (epidermal growth factor receptor)
- ENPP4 (ectonucleotide pyrophosphatase/phosphodiesterase 4)
- EPS8 (EGFR pathway substrate 8, signaling adaptor)
- FERMT1 (FERM domain containing kindlin 1)
- FN1 (fibronectin 1)
- FNBP1 (formin binding protein 1)
- FOXN3 (forkhead box N3)
- FXYD3 (FXYD domain containing ion transport regulator 3)
- GALNT12 (polypeptide N-acetylgalactosaminyltransferase 12)
- GATAD1 (GATA zinc finger domain containing 1)
- GOLGA8A (golgin A8 family member A)
- GPRC5A (G protein-coupled receptor class C group 5 member A)
- HERPUD1 (homocysteine inducible ER protein with ubiquitin like domain 1)
- HIGD2A (HIG1 hypoxia inducible domain family member 2A)
- IGBP1 (immunoglobulin binding protein 1)
- IGFBP1 (insulin like growth factor binding protein 1)
- IGFBP6 (insulin like growth factor binding protein 6)
- IGSF1 (immunoglobulin superfamily member 1)
- IMPDH2 (inosine monophosphate dehydrogenase 2)
- IRS2 (insulin receptor substrate 2)
- KAT6B (lysine acetyltransferase 6B)
- KLF5 (KLF transcription factor 5)
- KRT19 (keratin 19)
- LETMD1 (LETM1 domain containing 1)
- LGALS3 (galectin 3)
- LGALS3BP (galectin 3 binding protein)
- LGR5 (leucine rich repeat containing G protein-coupled receptor 5)
- LOC399491
- MACF1 (microtubule actin crosslinking factor 1)
- MAFF (MAF bZIP transcription factor F)
- MAPK13 (mitogen-activated protein kinase 13)
- MCTP1 (multiple C2 and transmembrane domain containing 1)
- ME2 (malic enzyme 2)
- MET (MET proto-oncogene, receptor tyrosine kinase)
- MSLN (mesothelin)
- MUC5B (mucin 5B, oligomeric mucus/gel-forming)
- MYC (MYC proto-oncogene, bHLH transcription factor)
- MYOF (myoferlin)
- NET1 (neuroepithelial cell transforming 1)
- NPDC1 (neural proliferation, differentiation and control 1)
- NPIPA1 (nuclear pore complex interacting protein family member A1)
- NPM1 (nucleophosmin 1)
- NRIP1 (nuclear receptor interacting protein 1)
- NT5E (5'-nucleotidase ecto)
- OXA1L (OXA1L mitochondrial inner membrane insertase)
- PEG3 (paternally expressed 3)
- PHLDA1 (pleckstrin homology like domain family A member 1)
- PKD1P1 (polycystin 1, transient receptor potential channel interacting pseudogene 1)
- PLA1A (phospholipase A1 member A)
- PLCB4 (phospholipase C beta 4)
- PLSCR3 (phospholipid scramblase 3)
- POLD4 (DNA polymerase delta 4, accessory subunit)
- PRAF2 (PRA1 domain family member 2)
- PRAME (PRAME nuclear receptor transcriptional regulator)
- PTCH1 (patched 1)
- PTP4A1 (protein tyrosine phosphatase 4A1)
- PTX3 (pentraxin 3)
- RGS5 (regulator of G protein signaling 5)
- RHOV (ras homolog family member V)
- RNF128 (ring finger protein 128)
- RPL22 (ribosomal protein L22)
- RPL36 (ribosomal protein L36)
- RPS14P3 (ribosomal protein S14 pseudogene 3)
- RRP12 (ribosomal RNA processing 12 homolog)
- SDC4 (syndecan 4)
- SEMA3B (semaphorin 3B)
- SFRP1 (secreted frizzled related protein 1)
- SLC25A16 (solute carrier family 25 member 16)
- SNHG32 (small nucleolar RNA host gene 32)
- SPATA20 (spermatogenesis associated 20)
- SQSTM1 (sequestosome 1)
- STX1A (syntaxin 1A)
- SULT1A1 (sulfotransferase family 1A member 1)
- SVIL (supervillin)
- TAPBPL (TAP binding protein like)
- TCEAL4 (transcription elongation factor A like 4)
- TFPI2 (tissue factor pathway inhibitor 2)
- TOMM20 (translocase of outer mitochondrial membrane 20)
- TSPAN4 (tetraspanin 4)
- TSPAN8 (tetraspanin 8)
- TSPO (translocator protein)
- TTC3 (tetratricopeptide repeat domain 3)
- WDR13 (WD repeat domain 13)
- WDR45 (WD repeat domain 45)
- YBX3 (Y-box binding protein 3)
- ZC2HC1A (zinc finger C2HC-type containing 1A)
- ZNF277 (zinc finger protein 277)
- ZSCAN18 (zinc finger and SCAN domain containing 18)

Down-regulated or lower (82):
CRYAB, PSMD11, MT1M, PFKFB3, IGFBP2, PGK1, PDZK1, SEPHS1, CXCL5, NT5DC2, GATM, RNF6, APOC1, AKR1C3, PEA15, MLLT11, HPRT1, PROM1, ALDOC, CSRP2, SNRPG, PRPS1, BST2, SSR1, BIRC5,
CCND3, LSM1, HSPA1A, TDG, CHORDC1, KRT5, GCLM, LTF, EPHA3, KPNA2, VGLL4, COL4A1, CSTA, CD36, CHSY1, PCK1, APOE, GATAD2A, KIF20A, HSPH1, RPS6KA1, RPA3, PODXL, ITGAE, DSE,
TUBG1, TSPAN13, CTSZ, HOXC6, FKBP1B, CDC25A, MT1G, HAT1, ADI1, VTCN1, PPP1R3C, PHGDH, LPL, EDNRB, NAT1, PGAM1, SLC16A1, GSTA1, ZMYM2, ENO1, TBL1XR1, BCHE, COL4A2, TCTN1, OSBPL8,
S100A8, PTGDS, SCGB1D2, TPM4, SRGN, FGFR2, SCGB2A2
